# Increased/decreased drug resistance in NALM-6, EMI1 70.0 nM

Organism: Homo sapiens
Source: BioGRID ORCS
Library: Extended Knockout Library (EKO) (CRISPRn, knockout, Cas9)
Format: Pool, positive and negative selection
Genes scored: 19011
Analysis: RANKS
Hit criterion: Score.2 (p-Value) < 0.01
Study: Saraon P (2021), PMID 34662547

Hit genes with a positive RANKS score increased resistance to EMI1 upon KO|Hit genes with a negative RANKS score increased sensitivity to EMI1 upon KO

Hits (278):
MIR205HG COPB2 POLR2J POLA1 CCT5 PPME1 CCNT1 GCNA ATAT1 TMEM132C NUMA1 UTP6 KANSL3 SLC10A4 SULF2 RALY PNO1 KIF2C ZNF221 SLIT3 ATP1A1 TICRR URB2 MED12 DNASE2
ZNF232 NDUFA6 FABP2 YTHDC1 CCNF KAT6B TRIM23 KIF18B KCNV1 SLC9A5 GMEB1 TMEM134 RNF217 MORN5 NRP1 ZC3H18 FSD1 NUP188 TSPAN1 MYT1L F13B GOLGA2 TBC1D8B PRELID3B MCTS1
GBP7 PRKAR1A ZNF675 YWHAE ACAD10 TOX4 DIAPH1 LPXN SIRAL1 LRRC30 UBR5 PPP1CA CHEK2 LINC02843 ZNF680 ZRANB3 CRYBG1 MCTP1 LARP1 ZFAND4 MAT2B CLASP1 DPYD RRP7A DTD2
KRT33B DPP8 ADAMTS16 CSF1 SDCBP2 KRTAP3-3 DOCK7 IK SPATA31D4 CAPRIN1 PSMB4 PIN1 C4orf51 UCK1 OR7G1 CGB2 MARCHF9 NSUN4 ELF5 TMPRSS15 ENTPD1 SLC35H1 NDUFB10 PIGM OR51L1
PGM5 RPS2 CASK PDE1B SPDEF ZMYM5 PLEKHB1 SPHK1 ZP3 UTY ARHGAP10 DEF8 LINC02694 ALPI PRAMEF19 ADCY7 CDKN3 COL11A1 EGLN2 GATA3 BRWD1 PACSIN2 RAD54L FITM2 BBS1
TMEM186 CYBRD1 TSPAN18 PCDH12 TSC22D4 LDLR HSP90AA1 SLC38A4 SPINK9 RELA PGGT1B HGFAC SH3KBP1 SEMA6C PDCD2L HDAC3 DLC1 FLYWCH2 KIF15 PDAP1 CCDC77 SLC7A4 PRDM10 UBASH3B DPH1
ZNF586 H2AC1 LGI1 TLR7 DNAI7 DUS1L CCDC59 CATSPER2 SEPHS2 CUL2 PAPPA ACCS PIMREG NLGN4Y NAT9 RBM42 PTEN GLCE MAGEA1 ZNF679 HMGB2 FANCC SLC35F2 ZNF398 MOCS3
LTV1 ZC3H7B GEMIN7 CLN3 BRAP UBE2D3 KAT7 TAB3 JPT2 SEC24B INSL3 HEMK2 SELENOW BUB1 ZC3H8 VBP1 CPN1 CDK7 MYSM1 NRG2 ASPM PDS5B FRMPD4 MAP1A COBLL1
SETX ZIC1 DHDDS NPRL2 SEM1 YARS1 URI1 FGF7 LIN9 CALM2 ATG4D SASH3 METTL4 USF1 CENPQ MUC12 GPS2 MAGEB17 TBCE CC2D2B POLR3A PA2G4 SLC16A10 FIP1L1 ATP2B1
GAK OR52E4 MRS2 LMOD2 DDX6 NPRL3 RTCB TNS2 PCBP2 CDX4 DSN1 WWC3 ACBD3 SLC6A3 PAQR5 PSMB8 TACC3 DIS3L PLCXD2 CLTA ZNF91 NIBAN3 ASB3 LRATD2 PLEKHG4B
TSR3 AP4B1 DPAGT1 GTSE1 RBBP4 SET ZW10 IPPK CDC37 KDM6A B4GALNT2 MSI2 TXNL4B MCM9 CNOT8 TRIP13 LOC100129697 IPO9 DKC1 HSPA4 DEPDC5 TSC1 ZWILCH SEPHS1 TCF4
BRD1 DLGAP5 KNTC1

Cells: NALM-6 (Pre-B Acute Lymphoblastic Leukemia Cell Line)
Setup: Drug Exposure, 8 Days, EMI1 70.0 nM
Phenotype: response to chemicals
